Gene set: BTC-SKBR3
Species: Homo sapiens
Database: Enrichr library LINCS L1000 Ligand Perturbations
Set type: genes differentially expressed after treatment with a ligand
Resource: https://clue.io/

Up-regulated or higher (151):
ADAMTS1, AKAP12, AKR1B10, ALDH1A3, AREG, ASPH, ATF3, AXL, BAG3, BHLHE40, BTG2, BTG3, C3orf52, CAV1, CCL2, CCN1, CCN2, CD55, CEMIP2, CTSZ, CXCL1, CXCL8, DDX21, DDX3Y, DKK1,
DNAJB1, DNAJB2, DUSP1, DUSP14, DUSP2, DUSP4, DUSP5, EDN1, EGR1, EGR2, EGR3, EIF1AY, EIF5A, ELL2, EMP1, EPHA2, ERO1A, ETS2, F2RL1, FBN2, FGFBP1, FHL2, FOS, FOSB, FOSL1,
FOSL2, GABPB1, GAL, GEM, GLIPR1, GLRX, GPRC5A, HBEGF, HMGCS1, IER2, IER3, IER5, IGFBP3, IL6, INSIG1, ISG20, JUN, JUNB, KDM5B, KDM5D, KLF10, KLF4, KLF6, KRT1, KRT16,
KRT17, KRT6A, KRT6B, KYNU, LAMC2, LDLR, LIF, LMNA, MAFF, MAP1B, MAP2K3, MAPK6, MCL1, MGLL, MIR22HG, MMP1, NEFL, NR4A1, NR4A2, NR4A3, NUP58, ODC1, PHLDA1, PHLDA2, PI3,
PLAU, PLAUR, PLEK2, PLK2, PLK3, PMEPA1, PPIF, PPP1R15A, PPP2R2A, PRSS3, PTHLH, QSOX1, RGCC, RND3, S100A2, S100P, SERPINB2, SERPINB5, SERPINB8, SERPINE1, SFN, SIK1, SMAD3, SOX9, SPHK1,
SPRR1A, SPRR2B, STC1, STK17A, TBX3, TENT5A, TFPI, TICAM1, TIGAR, TIPARP, TM4SF1, TNFAIP3, TNFRSF10B, TNFRSF12A, TRIB1, TSC22D2, TUBA4A, TUBB2A, TUBB6, TUFT1, UAP1, UPP1, VEGFC, VIM, ZC3H12A,
ZFP36

Down-regulated or lower (170):
PIGZ MCM3 PTCH1 C6orf62 VTCN1 VGLL1 KCNH2 NEFH NDC80 ADD3 SLC26A2 TNS3 PDE4DIP SORT1 SCD C14orf132 GCA HNMT RNASE1 PRKAR2B SLC5A6 SCNN1A MAOB SPINK1 PCMTD2
COX11 ATF2 IDH1 NXN PRPF6 TNFSF10 BCAM PRODH KCTD12 RECQL UBQLN2 S100A8 MBNL2 SULF1 SLC15A2 CXCL12 LTF ZNF423 CAT PUDP ASRGL1 INSM1 SMC1A SCGB2A1 IGFBP2
HMMR DEPP1 DERA KLHDC3 HMGB2 SEPHS2 TSPAN13 PENK APOD TF NDFIP1 RAD9A RCAN2 GLUL S100A9 DAPK1 CEP15 TARP FANCF PEX11A PTGIS VCAM1 ZMYND8 TSC22D3 SELENOP
LGR5 PCLAF TPD52L1 UCP2 ISYNA1 PODXL PSIP1 ID2 DHRS2 GAS1 CEP57 ASPM EFEMP1 BHLHE41 RAB29 CDH11 NR2F2 PPM1H ALDH2 AGT RGS13 COG2 GPNMB TTC39A PLAAT4
LCN2 GRK3 MAGEH1 DPYSL3 HLF CPM TMPO ATP2A3 MTA1 NHERF1 NUSAP1 DPP4 GALNT12 SCGB1D2 TRAK2 LEPR ERBB3 NARF MEIS2 FPR1 FN1 ZNF22 CNN3 MDK REEP5
CHI3L1 SCG2 ALOX5 CRIP1 CRIP2 ALAD SYT1 SCGB2A2 DDIT4 NSL1 ANXA4 EMP2 GPM6B CPD CLU RAD21 PLEKHM1 C1orf54 PDGFRA CCNB2 SKP2 CX3CR1 GATM MYB PIK3R3
ARL6IP5 MCM6 DCXR PAPSS2 TRIM24 CTDSPL BBLN XBP1 KAZN PIK3R1 NUPR1 WFS1 CRISP3 ARHGDIB AQP1 GNAL CD14 NLRP2 SF1 GUCY1A1
